Gene set: A549 SB431542 10NM 24H
Species: Homo sapiens
Database: Enrichr library Sciplex Drug Perturbation Signatures 2025
Set type: genes differentially expressed after treatment with a drug or compound
Resource: https://jaspar.elixir.no/

Up-regulated or higher (499):
AARSD1, ABCC2, ABCD3, ABRAXAS2, ABTB3, ACACA, ACACB, ACLY, ACTN4, ADAM15, ADAM17, ADAM9, ADD1, ADISSP, AFG2A, AGO1, AGR2, AGTRAP, AK1, AKAP9, AKR1B1, AKR1B10, AKR1C1, ALDH3A1, AMIGO2,
ANAPC1, ANAPC10, ANKFY1, ANKIB1, ANKRD12, ANKRD16, ANKRD17, ANKRD28, ANXA1, ANXA2, ARFGEF2, ARHGAP11B, ARHGAP17, ARHGAP21, ARID1B, ASAP1, ASAP2, ASPH, ATAD5, ATL2, ATP5MC3, ATP6V0A1, ATP9B, ATRX, ATXN1,
ATXN7L1, B9D1, BASP1, BBX, BCAS1, BCL2L1, BICC1, BICD1, BLM, BLTP1, BLTP3B, BLVRB, BMP1, BOD1L1, BRCA1, BRD4, BRWD3, BSG, BTBD1, BTBD2, C1GALT1, CA12, CADPS2, CALU, CAND1,
CAPN2, CASK, CBX5, CCDC137, CCDC138, CCDC14, CCNL1, CCSER2, CCT7, CD44, CDC42BPA, CDKAL1, CELF1, CEP112, CEP128, CEP350, CEP85, CHCHD3, CHORDC1, CHST11, CKAP4, CLTC, CLUH, CMC1, CNOT4,
CNTN1, COA1, COPG1, COX8A, CPLX2, CREB1, CSGALNACT1, CST3, CSTPP1, CTBP2, CUEDC1, CUL3, CYB5R3, CYRIB, DCAF7, DDHD1, DDR1, DDX27, DDX46, DENND5B, DGKD, DHX29, DIAPH1, DIS3L2, DLG1,
DNAJC9, DNM1, DNM1L, DOCK7, DPY19L3, DPYSL2, DSCAM, DSG2, DST, DTL, ECE1, ECT2, EEA1, EFTUD2, EIF3D, EIF4G1, EIF4G3, ELMO1, ELOVL6, ENO1, EPHX1, EPN1, EPRS1, ERBIN, ERC1,
ERGIC1, ETV6, EVA1C, EXT1, EYA3, EZH2, FADS2, FAF1, FANCA, FANCI, FANCL, FBXL17, FBXO16, FBXO34, FCHSD2, FER, FEZ2, FGD6, FGFR1, FLNA, FTL, G3BP1, GALNT14, GALNT18, GAPDH,
GART, GFOD1, GLG1, GLI2, GLIS3, GMCL1, GMPS, GNB1, GNPDA1, GPC6, GPHN, GPR108, GPRC5A, GPS1, GYG2, HAUS6, HCFC1, HDLBP, HECTD1, HIF1A, HIPK2, HLTF, HMGCS1, HNF4G, HOMER2,
HPCAL1, HSP90AA1, HSP90AB1, HSP90B1, HSPH1, HUWE1, IFT54, IGF2BP1, INF2, INTS2, INVS, IPO9, IQGAP2, ISG20L2, ITGAE, ITGB1, IWS1, JAK1, JAK2, KATNBL1, KDELR1, KIF18B, KIF23, KPNA2, KPNA3,
KRCC1, KRT18, KRT7, KRT8, KRT81, KTN1, LAMP1, LDHA, LDHB, LIMD1, LIMS1, LMF2, LOC112694756, LPP, LRIF1, LSG1, LURAP1L, LYST, MACROD1, MAD1L1, MAP3K1, MAP3K2, MAPKAP1, MAST4, MAVS,
MBNL1, MCM4, MDM4, MELK, METTL2B, MGST1, MITF, MLH1, MMP7, MORC4, MPZ, MPZL1, MRPL24, MRPL3, MRTFB, MTPN, MTUS1, MVP, MYBBP1A, MYCBP2, MYEOV, MYH10, MYO9A, MYRF, NAA25,
NAA50, NAT10, NBEAL1, NBPF12, NCOA6, NDUFA10, NEDD4L, NEDD9, NFIA, NHP2, NIN, NMT1, NOL10, NOL11, NOLC1, NPRL3, NR3C1, NRCAM, NRDC, NRG2, NSRP1, NTRK3, NUBP2, NUP160, ODR4,
OSBPL8, OSBPL9, P4HB, PA2G4, PAK1IP1, PALS2, PANK3, PARPBP, PATJ, PCLAF, PCNA, PDE3A, PDE7B, PDGFD, PDIA6, PDS5A, PDZD8, PERP, PEX14, PGP, PHIP, PI4KA, PIBF1, PIP4K2A, PIR,
PKM, PKP4, PLCE1, PLEC, PLSCR4, PNISR, PNPT1, POLK, POLR1A, POTEF, PPFIA1, PPIB, PPP1R10, PRDX4, PRKAR2A, PRKDC, PRPF40A, PSMA7, PSMD11, PSMD8, PTMS, PTPRM, PUS7, RAB10, RAB11FIP1,
RAD21, RAI14, RASA2, RBBP6, RBFOX3, RBM15, RBM20, RBMS1, RDH11, RFC2, RFWD3, RHOA, RNF168, RNF216, RNF40, RPL18, RPLP0, RPLP1, RPLP2, RPN1, RPN2, RPRD1A, RPS17, RPS21, RPS27A,
RPS29, RPS4X, RRBP1, RRP7A, RSPO3, RSRP1, RTN4RL2, S100A10, S100A4, S100A6, SANBR, SBF2, SCAF11, SCAMP2, SCARB2, SCD, SDC1, SEM1, SEMA3C, SEPTIN6, SERBP1, SFT2D2, SGCE, SLC10A7, SLC19A1,
SLC35D2, SLC38A10, SLC6A6, SLC7A5, SLK, SMAD6, SMC3, SNAPC1, SNRPA1, SNRPB, SNX24, SNX5, SPAST, SPATS2L, SPECC1, SPTBN1, SPTBN2, SRGAP2, SRPK1, SSR2, STAMBP, STARD9, STAT1, STT3B, STUB1,
STX2, SUPT16H, SYNJ2BP, SYNM, SYTL2, TASP1, TBC1D14, TBC1D22A, TBC1D5, TBK1, TCF7L2, TEP1, TGFB2, TIMELESS, TIMM50, TK1, TKT, TLE1, TLE4, TMEM248, TMSB10, TMTC2, TNFRSF21, TNPO1, TOM1L2,
TOMM40, TOPBP1, TPM3, TPR, TPST1, TRIO, TRIP11, TRPM7, TSC2, TSLIG1, TTF2, TTLL10, TTLL4, TUBA1B, TUBGCP5, TXLNG, U2SURP, UBE2H, UBE2J1, UBE2L3, UBE2R2, UBL4A, UBTF, USP37, USP47,
VKORC1L1, VRK2, VTI1A, WASHC5, WDHD1, WDR59, WDR62, WDR72, WWC1, WWOX, WWTR1, XIAP, XRCC6, YWHAE, ZBTB38, ZC3H3, ZFYVE28, ZNF146, ZNF280D, ZNF281, ZNF746, ZNF75A, ZRANB3, ZSWIM6

Down-regulated or lower (498):
AARS1, ABCC3, ABCF2, ABHD12, ABHD2, ACAD10, ACADVL, ACBD6, ACSL3, ADAMTS10, ADGRV1, AEBP2, AFF1, AFTPH, AGAP1, AHCYL1, AKAP10, AKR1C2, AKR1C3, ALDH1A1, ALG8, ANKH, ANKRD52, APP, APPBP2,
AQR, ARHGAP26, ARHGAP5, ARHGEF28, ARID1A, ARID4B, ARIH1, ASCC1, ASCC3, ASPM, ATAD2B, ATG7, ATP1B3, ATP2A2, ATXN2, ATXN3, AUTS2, B4GALT1, BAIAP2L1, BCAS3, BIRC6, BMPR1B, BMPR2, BRD10, BTBD9,
BTN3A3, C1QBP, C2CD3, CAB39, CACNA2D1, CACNB2, CADM2, CALD1, CALM2, CAMK2D, CAPNS1, CBFB, CBR4, CCAR1, CCDC91, CD81, CDK5RAP2, CDS2, CEACAM6, CENPO, CEP85L, CFAP44, CFH, CFLAR, CLIP1,
CLSTN1, CLU, CMTM4, CNKSR3, CNNM1, CNOT1, CNTNAP3B, COL5A2, COP1, CP, CPNE8, CRIM1, CSNK2A2, CUX1, CYP24A1, CYTH1, DCAF5, DDX56, DENND5A, DHRS3, DIAPH2, DIP2B, DNAAF9, DNAH14, DNAJC1,
DNAJC5, DNMBP, DOCK10, DOCK9, DYNC1H1, ECH1, EEF2, EEIG1, EGFR, EHBP1, EIF2AK2, EIF3K, EIF4G2, ELF2, EPB41, EPC1, EPS15, EPS8, ESYT2, ETFA, EZR, FAM107B, FAM168B, FAM193A, FAM219A,
FBXO17, FBXW7, FGB, FGD4, FILIP1, FLVCR1, FMNL2, FN1, FNBP1, FNDC3B, FOSB, FOXJ3, FOXN2, FOXP1, FRMD3, FYCO1, G3BP2, GALNT15, GANAB, GAPVD1, GARRE1, GATAD2A, GATAD2B, GBE1, GCC2,
GDNF, GGA3, GLS2, GMDS, GNAI3, GNAS, GNB5, GOLGA2, GOLGA4, GOLM1, GPCPD1, GPR107, GPRIN3, GRAMD1A, GRAMD1B, GTF2IRD1, HACD2, HADHA, HEATR1, HECW1, HGD, HGSNAT, HIP1, HIPK3, HM13,
HNF1A, HNRNPF, HNRNPLL, HNRNPUL1, HSPD1, IGF2BP3, ILRUN, IP6K2, IPO7, IQGAP1, IRS2, ITCH, ITFG2, ITGA3, ITGAV, JMJD1C, KANK1, KANSL1, KCMF1, KDM2A, KDM4C, KDM5B, KIAA0319L, KIF11, KIF13A,
KIF13B, KIF1B, KIFC3, KLF3, KLHDC10, KMT2A, KMT2C, KMT5B, KYNU, L2HGDH, LAMB1, LARGE1, LARP1, LARP4B, LDAH, LDLRAD4, LGSN, LINGO2, LMCD1, LPGAT1, LRBA, LRMDA, LRP8, LSM14A, LTBP1,
LUC7L3, LYN, MACF1, MAGI3, MAML2, MAP1B, MAP3K3, MAP3K5, MAP3K8, MAP4K4, MAP7, MAPK1, MAPK1IP1L, MARCHF7, MARK3, MBD5, MCU, MDM2, MED13, MEGF9, METAP2, MGLL, MINDY2, MKLN1, MLLT3,
MLPH, MLXIP, MMAB, MORF4L1, MPG, MSRB3, MTCH2, MTDH, MUC5AC, MUC5B, MUSK, MYADM, MYO10, MYO15B, MYO1B, MYO1E, NBEA, NBR1, NCAPG, NCOA2, NCOR2, NDRG3, NDUFS1, NEDD4, NEK9,
NF1, NFAT5, NFE2L2, NHSL3, NONO, NPM1, NQO1, NR1D2, NR4A1, NR4A2, NRAS, NRG1, NRP1, NSD1, NSD3, NTN4, NUFIP2, NUP210, NVL, OLA1, OPHN1, OSMR, PABPC1, PALLD, PAPOLA,
PAPPA, PCBD1, PCNX2, PCSK5, PDE1C, PDE4B, PDE4D, PDE8B, PDXK, PER2, PHF14, PHF21A, PHF3, PHLPP2, PIP5K1A, PKN2, PLCB1, PLOD2, PMEPA1, POU2F1, PPARG, PPIG, PPM1D, PPP2CB, PPP2R5A,
PPP3CA, PPP3CC, PPP4R3A, PRELID2, PRKCA, PRKCE, PRKCSH, PRPF8, PRRC2C, PSD3, PSMB5, PSPC1, PTBP2, PTGR1, PTK2, PTP4A1, PTP4A2, PTPN12, PTPRK, PTPRS, PTRH2, PUM2, PYGO1, R3HDM2, RAB1A,
RABGAP1, RAP1B, RAP1GAP2, RARRES1, RASAL2, RBM3, RBM33, RBM6, RC3H2, RESF1, REV3L, RFX3, RHEB, RHOC, RHPN2, RMND5A, RNASE3, RNASEK, RNF149, RNF213, RORA, RPH3AL, RPL12, RPL13A, RPL23A,
RPL30, RPL37, RPL5, RPL8, RPS13, RPS27L, RREB1, RUFY1, SENP6, SEPTIN7, SETBP1, SETD2, SETX, SFXN5, SH3RF1, SHANK2, SIDT1, SIK3, SIL1, SKIL, SLC12A2, SLC25A2, SLC2A13, SLC38A1, SLC39A11,
SLC4A7, SLC7A11, SLTM, SMG9, SMIM14, SMOX, SMYD3, SNTB2, SNX25, SON, SRGAP1, SRRM2, SSH2, ST3GAL3, ST3GAL5, STAT5B, STIP1, STK38, STRN3, STX5, SUZ12, SYAP1, SYNE2, SYNJ2, TACC2,
TAF1, TAF1B, TANC1, TANC2, TANK, TBCA, TBL1X, TC2N, TEAD1, TENT2, TFCP2, TFPI, TGFBR3, TGIF1, TGOLN2, THOC2, THSD4, TJP1, TLK1, TLK2, TMCC1, TMED10, TMED3, TMEM117, TMEM156,
TMEM41B, TMEM65, TMOD3, TNRC18, TNRC6B, TNS3, TOP1, TP63, TPM4, TPT1, TRIM33, TRIM37, TRIP12, TSG101, TSPAN14, TTC28, TXN2, TXNRD1, UACA, UBAC2, UBAP2, UBE2D2, UBE3C, UGDH, UNK,
USP32, VGLL4, VIM, VMP1, VPS13B, VPS53, WASL, WDR20, WDR33, WDR35, WDR70, WIPF2, XPNPEP3, YWHAQ, YWHAZ, ZBTB20, ZCCHC7, ZMIZ1, ZMYM2, ZMYM4, ZNF124, ZNF644, ZSWIM7
